Organism: Homo sapiens
Source: Harmonizome dataset LINCS L1000 CMAP CRISPR Knockout Consensus Signatures
Set type: gene perturbation
Association: gene-gene associations by differential expression of gene A following perturbation of gene B
Measurement: gene expression by L1000 assay

Increased expression (250):
LTF, GABRP, CHAC1, TACSTD2, BMP4, LCN2, SFRP1, IPO13, KLK10, KLK11, KRT15, SLC5A6, S100A7, KRT14, CDH1, GPRC5A, STC2, TCN1, RNF167, SRC, HLA-DQA1, SRPX, KRT5, ZFP36L2, TRIM29,
PDZK1IP1, IDH2, ANXA1, CYP1B1, PRG2, DEFB1, MMP7, HK1, PITX3, IL2RG, RNASE3, PLBD1, SOX9, VTCN1, MBOAT7, NIBAN1, PTGES, CSGALNACT1, IGFBP4, NID2, PADI2, MEIS2, CD74, DKK1, DLK1,
PPP1R3C, KANK1, STC1, CRYBG1, SERPINB2, PPL, TSPYL5, COBL, BAMBI, CA12, TGM2, KLK6, KCNN4, SLC7A1, TMEM158, SPRR3, MAP4K4, BHLHE41, FXYD5, PI3, CDH3, RRBP1, SRGN, ZNF185, ACP3,
HLA-DOB, PRAME, HDHD3, SLC6A14, KRT13, TFPI2, VCL, FHOD3, NISCH, GPM6B, SOX10, MLPH, EIF5A, SLC4A1, HTRA1, PACSIN3, ADD3, SCPEP1, CFB, CARMIL1, SVIL, CTSG, ATP2B4, H1-0, RIPK4,
S100A8, RHCG, MYB, SERPINB5, SORBS2, PABPC4, IKBKE, CD82, CRNN, FBLN1, AKAP12, CRABP2, LCP1, HMGA1, CXCL12, GMPR, TBC1D9B, ACTN1, JAG1, SLC16A1, TSPO, ECM1, SLPI, MSMB, CAPN3,
LTBP1, PHLDA1, ALDH3B1, OPHN1, CSTB, STAT3, STEAP3, RRS1, GSTP1, COL9A2, TADA2A, PERP, CLTB, OXTR, UBAP2, APOBEC3B, TUBA1A, MED22, FXYD3, MYO1C, KLK13, SNCA, MME, MGLL, NR2F2,
IL1RN, GREB1, DHRS3, SLC39A4, TGFA, AP3D1, DCT, KRT23, COL6A1, PLK2, GYPC, KLK8, TARBP1, IFITM2, ATP1A1, CELSR2, KAZN, SIRT3, PLOD1, SCAMP4, CD38, NT5E, TM4SF1, PLEKHA5, FLNA,
GYS1, POU2AF1, PACSIN2, BPI, FAM111A, NES, PHLDA3, GEM, GJA1, NBL1, NPIPA1, RNF208, AKT3, BASP1, CAV1, COL6A3, IGFBP6, PTN, SSBP3, SYNGR1, PRPF8, TMED9, MAP2K2, PEBP1, PPM1H,
CKAP4, CHST3, SCARA3, AFF1, EEIG1, TFAP2C, FUS, SYNGR3, CHST15, METRN, FOXC1, LGMN, RNF144A, LPIN1, TATDN2, HBD, BCAS3, MAL, EPS8L1, COCH, PSTPIP2, HSPH1, NPAS2, ANXA11, PMEL,
PRRX2, EPX, CUL4B, RAB5B, FKBP10, MCOLN1, MYH10, TNFAIP2, NELL1, PLCB1, SCD5, ZC3H4, JCHAIN, TTC3, NAV2, MICALL1, DEPP1, FAM171A1, IRF6, RGS4, SYNM, MFGE8, S100P, CLC, RASAL1

Decreased expression (250):
CA2, MAP7, TMSB15A, FBXO11, AKR1C3, ACKR3, COMP, SSBP2, SLC38A1, ENPP1, PLA2G2A, CPE, HOPX, ASPH, SEMA6A, BCHE, CRIP1, GREM1, TSPAN13, PON3, GCH1, MIR22HG, PCK1, SCRG1, ANOS1,
CXCL14, CASP7, CD52, SLC26A3, KRT20, ZCCHC10, CCL19, TIMM22, WT1, NPTX2, TSPAN12, LYZ, BEX1, KCNE4, KRT8, AKR1C2, MFAP5, ZG16, AKR1C1, CLCA1, ETS2, CXADR, LGALS4, SDC2, MUC2,
SLC4A4, ABCB1, AHR, SCG5, PPP1R2, CRIP2, TCIM, WASL, ADAMDEC1, F2RL1, CLEC2B, GSTM3, MS4A12, INSM1, PCSK1, TOX3, CXCL13, UGT2A3, SPON1, CCNB1, RP2, PPIC, PCDH17, SAMSN1, NAIP,
DHRS2, CGRRF1, DCK, PTGS2, CD55, POSTN, ADGRG2, RGS13, AGR2, SPP1, CTSC, MT1M, COL10A1, PDE10A, WTAP, TMEM126B, CD14, FABP1, CDKN2C, TFEC, SCAF4, BAG2, TXNDC9, INHBA, SELENOP,
CLCA4, CXCL9, TRAPPC13, CFH, NAT1, PROCR, RNF128, RCHY1, MPC1, YEATS4, CCL8, ATP2B1, CREM, DSTN, ARPP19, IMPA1, NLGN4X, SMPDL3A, PDLIM3, ADIRF, TPK1, MATN2, SELENOT, CACNA2D2, ASS1,
COL11A1, TMEM100, SKAP2, TMEM176B, PRELID3B, CD69, PTS, SOWAHC, SI, MAOA, SLC39A8, EGLN3, CHN2, ASPN, YIF1A, HSD17B6, SLC20A1, NECTIN3, HS2ST1, UGT2B17, MRPS30, MOB4, HSD11B1, ADAMTS3, TUSC3,
PPP1CA, VCAM1, DNAJA3, TMED7, KLF4, HERPUD1, AGT, CRYZ, CA4, DKK2, TMEM267, MAIP1, SNRPB, TNNT1, SERPINI1, KLHL23, CCDC88A, ZNRD2, RGS5, TAF9, SPINK4, LIN7C, ST18, REEP1, RADX,
CHGB, ME1, STK26, PKP2, P2RY14, RBM3, APOA1, HSD17B2, PPP1R14B, SGK1, DCTN6, LGR4, MTHFD2L, CASP8, HAUS3, SAP30, FAM169A, TRIM36, FNDC3A, ADH1C, MAPK6, SLC35D1, IRF7, PDGFD, SNAP25,
CMAHP, MGAT4A, STK17A, NNMT, BAALC, ADO, THAP1, RAP1GAP2, EPYC, MBNL3, HOXB6, GUSBP3, FRY, MAP3K7CL, TMEM47, MMP2, PXMP2, NUAK1, SGCG, CXCL2, UFM1, GPM6A, CRY1, NME7, INPP5A,
NSUN6, TGFBI, AQP8, SYNC, TPH1, CCL21, TMEM14A, MTCL2, PAPSS2, PLSCR4, TFF3, MED21, RECQL, PAWR, ADGRL3, ENPP2, CXCL10, CHMP2B, BTG3, LRRC19, ZNF468, HSPB8, PLN, MTM1, IQGAP2

Gene list: PLA2G1B
phospholipase A2, group IB (pancreas). This gene encodes a secreted member of the phospholipase A2 (PLA2) class of enzymes, which is produced by the pancreatic acinar cells. The encoded calcium-dependent enzyme catalyzes the hydrolysis of the sn-2 position of membrane glycerophospholipids to release arachidonic acid (AA) and lysophospholipids. AA is subsequently converted by downstream metabolic enzymes to several bioactive lipophilic compounds (eicosanoids), including prostaglandins (PGs) and leukotrienes (LTs). The enzyme may be involved in several physiological processes including cell contraction, cell proliferation and pathological response. [provided by RefSeq, Aug 2013] (NCBI Entrez Gene Database, 5319)
Link: https://ncbi.nlm.nih.gov/gene/5319
